AB-34-DD27_0.01uM
Homo sapiens, Harmonizome dataset NIBR DRUG-seq U2OS MoA Box Gene Expression Profiles

Dose=0.01uM, 3-Hydroxyflavone, DNA binder;Drugs Acting on Beta-Amyloid targeting CYP1A1, HSD17B7, HSD17B10, HSD17B2, HSD17B8, HSD17B6, HSD17B12, HSD17B11, HSD17B14, HSD17B13 (Novartis, 11349)

Link: https://pubchem.ncbi.nlm.nih.gov/compound/11349
Set type: drug perturbation
Association: gene-drug perturbation associations by differential expression of gene following drug perturbation
Measurement: gene expression by RNA-seq

Increased expression (1):
RPL35
